Compound: berberine
Species: Homo sapiens
Database: DSigDB
Evidence: expression signature from Connectivity Map microarrays

Down in HL60 cells (25):
ACAP2, ARF6, CCNE2, CLDND1, DENND4A, HACD2, KTN1, LAMP2, LIN7C, MED13, MEF2A, PCNA, PMAIP1, PPIP5K2, RBM8A, RECQL, SLC2A3, SNORA29, SS18L1, SUCLA2, TCP1, TM2D1, TMEM135, TPD52, UBR7

Down in MCF7 cells (1):
- TXNIP (thioredoxin interacting protein)

Down in PC3 cells (1):
PPP3R1
